# 3hr mexiletine

Organism: Rattus norvegicus
Source: Enrichr library TG GATES 2020
Set type: genes differentially expressed in rat or human cells and tissues after a compound
Resource: https://toxico.nibiohn.go.jp/english/

Genes (471):
Abcc4, Ablim3, Acaca, Acer2, Ackr3, Acsm2, Acvr1, Acyp1, Adamtsl5, Adgrf5, Adipor2, Adnp, Agl, Akap5, Akap8l, Akr1b7, Akr7a3, Alas1, Alkbh2, Alpl, Als2cl, Angptl4, Ankrd27, Anks4b, Apol9a,
Por, Arhgap24, Arhgap6, Arhgef19, Arl4a, Arrdc3, Asf1b, Asl, Aspm, Atxn7l1, Aurkb, B3galnt1, B4galnt1, Baiap2l1, Bbs2, Bcl2l11, Btg2, Bub1, Bub1b, C5h1orf50, Camkk2, Caprin2, Card10, Cblb, Cc2d2a,
Ccdc66, Ccl28, Ccl4, Cd200r1l, Cd320, Cdc20, Cdc23, Cdc37l1, Cdc42ep4, Cdk2ap2, Cdkl5, Cenpk, Cenpn, Cep70, Cers6, Cflar, Cgn, Chd7, Cipc, Cited4, Cldn25, Clec14a, Clec4a2, Clic4, Colq,
Cmc1, Cmya5, Cobl, Col8a1, Coq10b, Cpap, Cpt1a, Crat, Crb3, Crebrf, Csnk1d, Ctdspl, Ctsl, Cxcl1, Cxcl12, Cyp17a1, Cyp4b1, Dapk1, Dcaf13, Dclre1a, Ddx17, Depdc7, Dhx32, Dipk1c, Dipk2a,
Dlg3, Edc3, Edem1, Ednrb, Eepd1, Egr1, Ehbp1, Eif4ebp3, Ell2, Eml4, Epb41l5, Epha2, Esco2, Ethe1, Eva1a, Ezh2, Fam149a, Fam180a, Fam222a, Fasn, Fat1, Faxdc2, Fbxl17l1, Fbxl4, Fbxo27,
Fbxo5, Fgf1, Fgf21, Fgfr2, Fgl2, Fkbp4, Fkbp5, Flcn, Fmo2, Fmo3, Fnip1, Foxh1, Foxo1, Foxp1, Gab1, Gabpb1, Gadd45a, Gadd45b, Garin5a, Gclc, Get1, Ggt5, Gimap4, Glt1d1, GM28035,
Got1, Gpam, Gpatch4, Gpr146, Gpr155, Gpsm2, Gramd2b, Gramd4, Grb7, Greb1l, Grem2, Grk5, Gsta3, Gtpbp4, Gucy1b1, H6pd, Hacl1, Hadha, Haus7, Hddc2, Hdhd3, Hebp2, Helz2, Herc3, Herpud1,
Hes1, Hivep1, Hmgxb4, Hnf1b, Homer1, Hps4, Hspa1a, Hspa4, Htatip2, Hyls1, Icoslg, Id2, Iftap, Il15, Il6r, Inhba, Inpp5f, Insig1, Ip6k2, Iqgap3, Irgm2, Irx1, Itga5, Ivns1abp, Junb,
Kank1, Kank2, Kcnj8, Kctd2, Khnyn, Kif14, Kif18b, Kif21a, Klf10, Klf11, Klf15, Klf9, Klhl21, Klhl25, Kntc1, Krcc1, Lamc1, Lima1, Lims2, Lmnb1, Lmo7, LOC100910237, LOC100910424, LOC100910558, LOC102546432,
LOC102550246, LOC102550606, LOC102554796, LOC102554883, LOC290071, Lpin1, Lrig1, Lrrfip1, Lyst, Mab21l3, Mad2l1, Map4k4, Mb21d2, Mbnl2, Mcm10, Mcm6, Mdc1, Meis1, Mfsd2a, Mgll, Mical3, Mid1ip1, Mknk2, Mlh3, Mmgt2,
Morc4, Mphosph10, Msh3, Mt2, Mtmr7, Mtss1, Myorg, N4bp2l1, Nat8f4, Ncapd2, Nde1, Nedd9, Nfatc4, Nfe2l2, Nlrc5, Nmd3, Nmnat3, Nmrk1, Noct, Nol8, Nr0b2, Nr1d1, Nr1d2, Nr1i2, Nsun4,
Nudt4, Nuf2, Oaf, Ocln, Onecut2, Omd, Osbpl3, Otub2, P2ry1, Palmd, Papola, Parp14, Pbk, Pclaf, Pcnx4, Pdgfrb, Pdk4, Pdzrn3, Per2, Pex11a, Pfkfb1, Phlda3, Phldb2, Pigu, Pik3ap1,
Pim3, Pip4p1, Pkdcc, Pla2g12a, Plcxd2, Pld1, Plekha8, Plk1, Plxna2, Pm20d2, Pold1, Pold3, Polg2, Ppara, Ppargc1a, Ppargc1b, Ppcs, Ppm1k, Ppp1r14a, Ppp1r3b, Pptc7, Prkab1, Prkag2, Prkd3, Prlr,
Prtg, Psd3, Ptpdc1, Ptpn21, Rab11fip4, Rab30, Rab38, Rabgef1, Rabl2, Racgap1, Rad17, Rapgef4, Rapgef5, Rassf4, Rb1, Rbl1, Rbp7, Rcan1, Rcan2, Rcbtb1, Retreg1, RGD1562465, Rgs16, Rhof, Riox1,
Ripk4, Rnf144b, Rnf8, Rprm, Rreb1, Rtn4rl1, Rtp3, Scoc, Sdc4, Sds, Sesn1, Sfmbt1, Sfpq, Sgsm2, Sh2d4a, Sh3bp5, Shcbp1, Shld2, Sik1, Ska1, Slbp, Slc10a2, Slc12a3, Slc13a4, Slc13a5,
Slc16a10, Slc1a4, Slc22a5, Slc25a10, Slc25a15, Slc25a25, Slc25a29, Slc25a32, Slc25a33, Slc29a1, Slc2a1, Slc34a2, Slc35c2, Slc38a3, Slc41a3, Slc49a4, Slc7a1, Smtn, Sowahc, Spata13, Spata7, Spc25, Spdl1, Sppl3, Spring1,
Spsb1, Srfbp1, Srgap2, Srsf4, Stambpl1, Stard13, Stk38l, Stom, Stx2, Svil, Tacc3, Taok3, Tbc1d31, Tcf19, Tcf7l2, Tcp11l2, Tdo2, Tfrc, Tgfb3, Thoc5, Thrb, Thrsp, Timeless, Tjp3, Tlcd4,
Tmem252, Tmem268, Tnfaip2, Tnfaip8l1, Tnfrsf11b, Tnfsf13, Tom1l2, Top2a, Topbp1, Tor3a, Tppp, Tpst2, Traf3ip2, Trib1, Trib3, Trim36, Tsc22d1, Tsr1, Tstd3, Ttk, Tuba4a, Tubb2a, Tubb4b, Ube2g2, Unc5cl,
Usp2, Vcl, Wasl, Wee1, Wwc1, Xiap, Xpnpep2, Zcchc24, Zdhhc2, Zfand4, Zfhx3, Zfp212, Zfp267, Zfp354a, Zfp385b, Zfp608, Zfp68, ZFP750, Zfp758, Zfp958l1, Znrf2
